CRCGN013_HEPG2_24H:O24
Homo sapiens, Harmonizome dataset Carcinogenome Chemical Perturbation Carcinogenicity Signatures

(e)-3h-indol-3-ylidenemethanol 0.66 um perturbation at 24 h in HEPG2 (Carcinogenome)

Set type: small molecule perturbation
Association: gene-small molecule perturbation associations by differential expression of gene following small molecule perturbation
Measurement: gene expression by L1000 assay

Increased expression (24):
- E2F2 (E2F transcription factor 2)
- GPATCH8 (G-patch domain containing 8)
- RRS1 (regulator of ribosome synthesis 1)
- CXCL2 (C-X-C motif chemokine ligand 2)
- PNKP (polynucleotide kinase 3'-phosphatase)
- HERC6 (HECT and RLD domain containing E3 ubiquitin protein ligase family member 6)
- UBQLN2 (ubiquilin 2)
- STIMATE (STIM activating enhancer)
- SFTPB (surfactant protein B)
- TREM1 (triggering receptor expressed on myeloid cells 1)
- CCDC85B (coiled-coil domain containing 85B)
- SNAP25 (synaptosome associated protein 25)
- TBP (TATA-box binding protein)
- HLA-DRA (major histocompatibility complex, class II, DR alpha)
- HOXA10 (homeobox A10)
- GNAI1 (G protein subunit alpha i1)
- RRAGA (Ras related GTP binding A)
- COX7A2 (cytochrome c oxidase subunit 7A2)
- PPARG (peroxisome proliferator activated receptor gamma)
- NSDHL (NAD(P) dependent 3-beta-hydroxysteroid dehydrogenase NSDHL)
- ITGA9 (integrin subunit alpha 9)
- NR2C2 (nuclear receptor subfamily 2 group C member 2)
- NTAQ1 (N-terminal glutamine amidase 1)
- CLPX (caseinolytic mitochondrial matrix peptidase chaperone subunit X)

Decreased expression (17):
- ST6GALNAC2 (ST6 N-acetylgalactosaminide alpha-2,6-sialyltransferase 2)
- LDHD (lactate dehydrogenase D)
- CDC20 (cell division cycle 20)
- CCNB1 (cyclin B1)
- DHRS7 (dehydrogenase/reductase 7)
- MRPS2 (mitochondrial ribosomal protein S2)
- PCNA (proliferating cell nuclear antigen)
- YME1L1 (YME1 like 1 ATPase)
- EGF (epidermal growth factor)
- PECR (peroxisomal trans-2-enoyl-CoA reductase)
- FIS1 (fission, mitochondrial 1)
- HMGCS1 (3-hydroxy-3-methylglutaryl-CoA synthase 1)
- ADGRG2 (adhesion G protein-coupled receptor G2)
- PKIG (cAMP-dependent protein kinase inhibitor gamma)
- AKAP8 (A-kinase anchoring protein 8)
- ASPA (aspartoacylase)
- RPS5 (ribosomal protein S5)
